# CPC010 HCC515 6H-BRD-K66555411-10.0

Organism: Homo sapiens
Source: Enrichr library LINCS L1000 Chem Pert
Set type: genes differentially expressed after treatment with a drug or compound
Resource: https://clue.io/

Up-regulated or higher (30):
ABHD5 AIF1 AP3D1 ATG3 BBX BCR CAB39 CACNB1 CD80 CENPM CORO1A CUL3 DEXI DYRK2 ERAP1 EXOG GPATCH8 HILPDA IQSEC3 ITSN1 KCNH4 KCNH6 KRT31 LGI1 OLFML2B
PIP4K2B PKIG POLE3 PRAME SQOR

Down-regulated or lower (67):
- AAK1 (AP2 associated kinase 1)
- ACO2 (aconitase 2)
- ALPG (alkaline phosphatase, germ cell)
- ANO3 (anoctamin 3)
- APBB2 (amyloid beta precursor protein binding family B member 2)
- APMAP (adipocyte plasma membrane associated protein)
- APRT (adenine phosphoribosyltransferase)
- ARPP19 (cAMP regulated phosphoprotein 19)
- ASAP2 (ArfGAP with SH3 domain, ankyrin repeat and PH domain 2)
- ATP2C1 (ATPase secretory pathway Ca2+ transporting 1)
- B3GALT1 (beta-1,3-galactosyltransferase 1)
- BCL7A (BAF chromatin remodeling complex subunit BCL7A)
- C2orf68 (chromosome 2 open reading frame 68)
- CALHM2 (calcium homeostasis modulator family member 2)
- CD47 (CD47 molecule)
- CDC14B (cell division cycle 14B)
- CLEC7A (C-type lectin domain containing 7A)
- CLOCK (clock circadian regulator)
- COPS7B (COP9 signalosome subunit 7B)
- COPS8 (COP9 signalosome subunit 8)
- COX7A2 (cytochrome c oxidase subunit 7A2)
- CPNE6 (copine 6)
- CR2 (complement C3d receptor 2)
- CYB561 (cytochrome b561)
- DICER1 (dicer 1, ribonuclease III)
- DIDO1 (death inducer-obliterator 1)
- DNASE1L1 (deoxyribonuclease 1 like 1)
- DNTTIP2 (deoxynucleotidyltransferase terminal interacting protein 2)
- EIF5A (eukaryotic translation initiation factor 5A)
- ENPP1 (ectonucleotide pyrophosphatase/phosphodiesterase 1)
- EYA2 (EYA transcriptional coactivator and phosphatase 2)
- FNDC4 (fibronectin type III domain containing 4)
- GDI2 (GDP dissociation inhibitor 2)
- GPRASP3 (G protein-coupled receptor associated sorting protein family member 3)
- HLA-DRA (major histocompatibility complex, class II, DR alpha)
- HTR2C (5-hydroxytryptamine receptor 2C)
- HTR3A (5-hydroxytryptamine receptor 3A)
- IFNGR1 (interferon gamma receptor 1)
- IGSF3 (immunoglobulin superfamily member 3)
- IKBKB (inhibitor of nuclear factor kappa B kinase subunit beta)
- IPO7 (importin 7)
- IRS4 (insulin receptor substrate 4)
- ITGA8 (integrin subunit alpha 8)
- L1CAM (L1 cell adhesion molecule)
- LMF2 (lipase maturation factor 2)
- LOC100505960
- LPCAT4 (lysophosphatidylcholine acyltransferase 4)
- MAP3K12 (mitogen-activated protein kinase kinase kinase 12)
- MPP3 (MAGUK p55 scaffold protein 3)
- NOX4 (NADPH oxidase 4)
- NRG1 (neuregulin 1)
- OPLAH (5-oxoprolinase, ATP-hydrolysing)
- OR2W1 (olfactory receptor family 2 subfamily W member 1)
- PLXDC1 (plexin domain containing 1)
- PLXNA1 (plexin A1)
- PODXL (podocalyxin like)
- PSMB10 (proteasome 20S subunit beta 10)
- RFPL2 (ret finger protein like 2)
- RFX1 (regulatory factor X1)
- RPL31 (ribosomal protein L31)
- SLC38A7 (solute carrier family 38 member 7)
- SRC (SRC proto-oncogene, non-receptor tyrosine kinase)
- ST8SIA3 (ST8 alpha-N-acetyl-neuraminide alpha-2,8-sialyltransferase 3)
- TALDO1 (transaldolase 1)
- TANC2 (tetratricopeptide repeat, ankyrin repeat and coiled-coil containing 2)
- TGM2 (transglutaminase 2)
- TMEM230 (transmembrane protein 230)
